# Levamisole-120 mg/kg in Water-Rat-Liver-3d

Organism: Rattus norvegicus
Source: Enrichr library DrugMatrix
Set type: genes differentially expressed in rat or human cells and tissues after a compound
Resource: https://ntp.niehs.nih.gov/drugmatrix/

Up-regulated or higher (331):
Aadac, Abcb6, Abcc3, Abcf2, Acaa1b, Ace, Acox1, Acsl4, Acsm2, Acta2, Adamts1, Adh1c, Adhfe1, Adora3, Auh, Agt, Akr1c14, Akr1d1, Akr7a3, Alas1, Aldh6a1, Ankrd13c, Aox1, Apcs, Apoa2,
Apoa5, Araf, Arf4, Arl8b, As3mt, Asic3, Tat, Atf3, Atg12, Atp1b1, Atp5f1c, Atp5f1d, Atp5mf, Atp5po, Atp6ap2, Banf1, Bkgd, Bsg, Btf3, Btg2, C17h6orf62-ps1, C1qbp, C1qc, Ca3, Capn15,
Cbs, Cd14, Cd302, Cdc42ep4, Cdk9, Cebpd, Cept1, Ces1c, CES5, Cfl1, Chpt1, Churc1, Cldn3, Clk4, Clpx, Clu, Cnn3, Cnot10, Cox18, Cox7b, Cpeb4, Cpt1a, Cpt2, Creg1, Ctsl,
Cwc22, Cyb5a, Cyb5b, Cyp2c22, Cyp2c6, Cyp3a18, Cyp3a23-3a1, Cyp7a1, Dapk1, Ddx27, Decr1, Dennd5a, Diaph1, Dnajc15, Dpyd, Dpys, Dram2, Dstn, Ehhadh, Eif3h, Emc3, Enc1, Ephx1, Erlin1, Fmo5,
Ftcd, Fth1, G6pc1, Gadd45a, Gc, Gchfr, Gck, Gclc, Gclm, Gda, Ghdc, Glod5, Glyatl2, Got2, Gpm6a, Gsr, Gsta2, Gstm1, Gsta3, Gstp1, Gstt3, Haao, Hadh, Hadhb, Havcr1, Hebp1,
Herpud1, HIAT1, Hmga2, Hmgcr, Hnrnpm, Hoga1, Hp, Hprt1, Hrg, Hsd3b7, Hspa8, Hspb8, Hspe1, Icam1, Id2, Ifrd1, Igfbp2, Ik, Il1rap, Il6r, Inhbe, Inmt, Insig2, Irak1, Itpa,
Itprid2, Ivns1abp, Jun, Katnbl1, Kcna2, Kgd4, Klf15, Klf6, Klf9, Pnp, Kmt2b, Lamtor2, LOC679725, Lrp11, Mapk6, Mat1a, Mdfic, Mfsd2a, Mgat1, Mgat3, Mif, Mmp2, Mogs, Mpst, Mrpl15,
Mrpl16, Mrps31, Mrps5, Msmo1, Msrb1, Mtarc1, Mtarc2, Mtss1, Ndel1, Ndufb11, Ndufs2, Nedd8, Nfib, Ninj1, Nipsnap1, Nme2, Nmt1, Nptxr, Nqo1, Nr1h4, Nr1i2, Nudt4, Nupr1, Ola1, Orm1,
Os9, Osbpl9, Pabir1, Pacsin2, Papss1, Pbld1, Pdlim1, Per1, Perp, Pgcka1, Pgrmc1, Phb2, Pkdcc, Plin3, Plpp3, Pnpla2, Pnrc1, Pold4, Polg2, Pon2, Popdc2, Ppp1ca, Ppp1cb, Ppp1r3c, Ppp4r3a,
Prdx1, Prdx2, Prodh1, Prodh2, Psme1, Ptcd3, Ptgr1, Ptpn21, Rab17, Rab21, Rab5if, Rack1, Rbbp7, Rbis, Rbm3, Rdh16, Rdh7, Reep6, Retreg1, Retsat, RGD1561181, RGD1564906, RGD1565157, Rheb, Rnaset2,
Rnf128, Rnf139, Rpl10, Rpl10a, Rpl12, Rpl29, Rpl32, Rpl35a, Rpl39, Rps15, Rps17, Rps19, Rps3a, Rps5, Rps6, Rps7-ps20, Rps8, Rpsa, Sar1b, Scn4a, Sds, Selenbp1, Selenof, Selenop, Selenow,
Sephs2, Serpina10, Serpini2, Slc10a1, Slc25a25, Slc25a33, Slc27a2, Slc2a2, Slc38a2, Slc40a1, Spp2, Stard10, Stradb, Sult1a1, Sult2a1, Tacr1, Tcp1, Tfrc, Tgoln2, Timcc, Timm13, Timm8a1, Tm4sf4, Tmed7, Tmed9,
Tmem14c, Tmem150a, Tmem205, Tmem256, Tmt1a, Tnf, Top1, Tpsb2, Tpt1, Trappc6a, Tsc22d3, Tsku, Txn1, Ubald1, Ubl3, Ugdh, Ugp2, UGT1A6, Ugt2b15, Unc5a, Uqcrh, Urod, Usp2, Usp33, Vmp1,
Vps51, Zfand6, Zfp189, Zfp354a, Zfp36

Down-regulated or lower (269):
Abcb11 Abcc6 Acadl Acadm Acly Acsl1 Adi1 Adipor2 Adtrp Ahcy Aif1 Aifm1 Akr1a1 Alas2 Alb Alcam Aldh3a2 Amacr Ammecr1l Ang Apoa1 Apoc1 Apoe Arap1 Atp5f1a
Atp5mc1 Atp5mc3 Avpr1a Azgp1 Baat Bcas2 C13h1orf115 C18h18orf32 C3 C4bpa C4bpb Cavin3 Ccdc126 Ccdc47 Ccl6 Cd74 Cdc42 Cdc5l Cdh1 Cdipt Cdk19 Cdo1 Cela1 Cfi Cib2
Cideb Cisd1 Clp1 Cmpk1 Coa5 Comt Copb2 Cops9 Copz1 Cp Cpb2 Crym Csad Csrp1 Cxcl12 Cxxc5 Cycs Cyp1a2 Cyp2a2 Cyp2c11 Cyp2e1 Cyp2f4 Cyp4f6 Dcph1 Ddc
Dexi Dgat2 Dhtkd1 Dlc1 Dmgdh Dnase1l3 Dpagt1 Dus1l Eef1b2 Eef2 Egfr Eif2s1 Eif5 Enpp2 F10 Fabp1 Fabp7 Fads1 Fahd1 Fahd2a Fasn Fbp1 Fbxo9 Fcna Fetub
Fgb Fmo1 Furin G0s2 Gamt Gbe1 Gckr Gjb1 Glul Gne Gnmt Gnpnat1 Hal Hao2 Helz2 Hmgn1 Hsd17b2 Hsd17b6 HSD3B Hspa5 Hypk Ibsp Isca2 Itih3 Itih4
Itm2c Kdelr1 Kdm5b Khk Kynu Lcat Ldha Ldhal1 Lhpp Lias Lipc Lman1 LOC100910973 LOC120101643 Lrp1 Lrpap1 Manf Map2k5 Mbl1 Mcee Mcrip2 Mgat4b Mgmt Mgst1 Micos10
Mpc1 Mpnd Mpp1 Mrfap1 Mrpl41 Mrps23 Mst1 Mtch2 Nap1l4 Ndufa10l1 Ndufa3 Ndufb8 Nipsnap3a Nit2 Nlgn2 Notch2 Nr1h3 Nrep Nsdhl Nt5e Oaf Osgin1 Parp16 Pccb Pck1
Pdia4 Pecr Pgap6 Phlda3 Pigr Pklr Plbd2 Plg Pmm2 Pon1 Ppp1r14a Prkd3 Prph Psmb3 Psmb7 Psmb9 Psmd4 Psmg1 Ptpn11 Pts Pttg1ip Puf60 Rab11a Rab29 Rarres2
Rbp1 Rcbtb2 RGD1565889 Rida Rnf10 Rpl23 Rpl6 Rps11 Rsrc2 RT1-Da Sc5d Scp2 Sdhb Sec11a Serp1 Serpina3c Serpina3m Serpina3n Serpind1 Serping1 Shmt2 Sigmar1 Slc16a1 Slc22a18 Slc25a30
Slc37a4 Slc66a2 Smim14 Smpd1 Snw1 Sparc Sqor Srd5a1 Srsf5 Stac3 Stat2 Stmn1 Sult1e1 Sumo3 Swi5 Taldo1 Tars1 Tbca Thrap3 Tmbim6 Tmem176a Tmem50a Tnfrsf9 Tprg1l Tram1
Trir Tsc22d1 Tspan12 Tst Ttc13 Tubb4b Txndc15 Txnip Ubl4a Ubqln1 Urah Uso1 Vkorc1 Vtn Wbp1l Wbp2 Wdr83os Ythdf1 Zfp410
